Organism: Homo sapiens
Source: Harmonizome dataset Tahoe Therapeutics Tahoe 100M Perturbation Atlas
Set type: drug perturbation
Association: gene-drug perturbation associations by differential expression of gene following drug perturbation
Measurement: gene expression by RNA-seq

Increased expression (100):
- SOD2 (superoxide dismutase 2)
- MYH9 (myosin heavy chain 9)
- COL6A3 (collagen type VI alpha 3 chain)
- FNDC3B (fibronectin type III domain containing 3B)
- NAV2 (neuron navigator 2)
- IGFN1 (immunoglobulin like and fibronectin type III domain containing 1)
- VCAN (versican)
- NAMPT (nicotinamide phosphoribosyltransferase)
- DCBLD2 (discoidin, CUB and LCCL domain containing 2)
- TRIO (trio Rho guanine nucleotide exchange factor)
- ABCA1 (ATP binding cassette subfamily A member 1)
- DST (dystonin)
- SPTBN1 (spectrin beta, non-erythrocytic 1)
- SMAD3 (SMAD family member 3)
- STAT1 (signal transducer and activator of transcription 1)
- RND3 (Rho family GTPase 3)
- MYOF (myoferlin)
- IGF2R (insulin like growth factor 2 receptor)
- TNS3 (tensin 3)
- ELL2 (elongation factor for RNA polymerase II 2)
- MSN (moesin)
- FMNL2 (formin like 2)
- MLPH (melanophilin)
- BICC1 (BicC family RNA binding protein 1)
- FBXO32 (F-box protein 32)
- AKAP12 (A-kinase anchoring protein 12)
- HDAC9 (histone deacetylase 9)
- HIVEP2 (HIVEP zinc finger 2)
- RNF213 (ring finger protein 213)
- MACF1 (microtubule actin crosslinking factor 1)
- CEP250 (centrosomal protein 250)
- IFIT3 (interferon induced protein with tetratricopeptide repeats 3)
- TNIP1 (TNFAIP3 interacting protein 1)
- HIF1A (hypoxia inducible factor 1 subunit alpha)
- FNIP1 (folliculin interacting protein 1)
- KLF7 (KLF transcription factor 7)
- IMMP2L (inner mitochondrial membrane peptidase subunit 2)
- PPARD (peroxisome proliferator activated receptor delta)
- APP (amyloid beta precursor protein)
- ETS1 (ETS proto-oncogene 1, transcription factor)
- ZMIZ1 (zinc finger MIZ-type containing 1)
- VCL (vinculin)
- RAD51B (RAD51 paralog B)
- RUNX1 (RUNX family transcription factor 1)
- AMPD3 (adenosine monophosphate deaminase 3)
- SPAG9 (sperm associated antigen 9)
- ITGB1 (integrin subunit beta 1)
- SEPTIN9 (septin 9)
- NEDD4L (NEDD4 like E3 ubiquitin protein ligase)
- RB1CC1 (RB1 inducible coiled-coil 1)
- PRKCSH (PRKCSH beta subunit of glucosidase II)
- CTSB (cathepsin B)
- HNRNPA2B1 (heterogeneous nuclear ribonucleoprotein A2/B1)
- EPAS1 (endothelial PAS domain protein 1)
- DYNC1H1 (dynein cytoplasmic 1 heavy chain 1)
- PHF3 (PHD finger protein 3)
- VEGFA (vascular endothelial growth factor A)
- USP9X (ubiquitin specific peptidase 9 X-linked)
- CTNNB1 (catenin beta 1)
- PDE10A (phosphodiesterase 10A)
- OPTN (optineurin)
- PPP1R15A (protein phosphatase 1 regulatory subunit 15A)
- AGAP1 (ArfGAP with GTPase domain, ankyrin repeat and PH domain 1)
- DUSP10 (dual specificity phosphatase 10)
- ZBTB38 (zinc finger and BTB domain containing 38)
- SPSB1 (splA/ryanodine receptor domain and SOCS box containing 1)
- FNIP2 (folliculin interacting protein 2)
- SIPA1L1 (signal induced proliferation associated 1 like 1)
- BCAR3 (BCAR3 adaptor protein, NSP family member)
- NAV1 (neuron navigator 1)
- RIGI (RNA sensor RIG-I)
- SQSTM1 (sequestosome 1)
- EEF1A1 (eukaryotic translation elongation factor 1 alpha 1)
- AHNAK (AHNAK nucleoprotein)
- ANKRD1 (ankyrin repeat domain 1)
- SYNE2 (spectrin repeat containing nuclear envelope protein 2)
- IFIT1 (interferon induced protein with tetratricopeptide repeats 1)
- ANO6 (anoctamin 6)
- MAGI2 (membrane associated guanylate kinase, WW and PDZ domain containing 2)
- PALM2AKAP2 (PALM2 and AKAP2 fusion)
- LOXL2 (lysyl oxidase like 2)
- FMN1 (formin 1)
- VAC14 (VAC14 component of PIKFYVE complex)
- FHIT (fragile histidine triad diadenosine triphosphatase)
- EVC (EvC ciliary complex subunit 1)
- KYNU (kynureninase)
- NCKAP1 (NCK associated protein 1)
- PLSCR1 (phospholipid scramblase 1)
- ITGA3 (integrin subunit alpha 3)
- JAK1 (Janus kinase 1)
- IFIT2 (interferon induced protein with tetratricopeptide repeats 2)
- TMEM132D (transmembrane protein 132D)
- NPM1 (nucleophosmin 1)
- HSPA8 (heat shock protein family A (Hsp70) member 8)
- AFDN (afadin, adherens junction formation factor)
- FAM20C (FAM20C golgi associated secretory pathway kinase)
- ATXN1 (ataxin 1)
- ANKRD36 (ankyrin repeat domain 36)
- FLNA (filamin A)
- DENND5A (DENN domain containing 5A)

Decreased expression (100):
- GAPDH (glyceraldehyde-3-phosphate dehydrogenase)
- VIM (vimentin)
- SPARC (secreted protein acidic and cysteine rich)
- TMSB10 (thymosin beta 10)
- HLA-B (major histocompatibility complex, class I, B)
- FTL (ferritin light chain)
- TPT1 (tumor protein, translationally-controlled 1)
- HSP90B1 (heat shock protein 90 beta family member 1)
- IGFBP3 (insulin like growth factor binding protein 3)
- MT2A (metallothionein 2A)
- RPS6 (ribosomal protein S6)
- MARCKS (myristoylated alanine rich protein kinase C substrate)
- RPS24 (ribosomal protein S24)
- IER3 (immediate early response 3)
- PTMA (prothymosin alpha)
- RPLP2 (ribosomal protein lateral stalk subunit P2)
- RPL35A (ribosomal protein L35a)
- NDRG1 (N-myc downstream regulated 1)
- HLA-A (major histocompatibility complex, class I, A)
- RPLP1 (ribosomal protein lateral stalk subunit P1)
- GLIS3 (GLIS family zinc finger 3)
- EIF1 (eukaryotic translation initiation factor 1)
- RPS8 (ribosomal protein S8)
- PGK1 (phosphoglycerate kinase 1)
- P4HA1 (prolyl 4-hydroxylase subunit alpha 1)
- RPS23 (ribosomal protein S23)
- RPL23 (ribosomal protein L23)
- ENO1 (enolase 1)
- HSPA5 (heat shock protein family A (Hsp70) member 5)
- VDAC1 (voltage dependent anion channel 1)
- EGR1 (early growth response 1)
- RPS19 (ribosomal protein S19)
- RPS12 (ribosomal protein S12)
- RPL36A (ribosomal protein L36a)
- ACTG1 (actin gamma 1)
- P4HB (prolyl 4-hydroxylase subunit beta)
- LDHA (lactate dehydrogenase A)
- B2M (beta-2-microglobulin)
- RBPJ (recombination signal binding protein for immunoglobulin kappa J region)
- RPS13 (ribosomal protein S13)
- PKM (pyruvate kinase M1/2)
- UGCG (UDP-glucose ceramide glucosyltransferase)
- PNRC1 (proline rich nuclear receptor coactivator 1)
- GNAS (GNAS complex locus)
- LOC112694756 (uncharaterized LOC112694756)
- RPL32 (ribosomal protein L32)
- RPLP0 (ribosomal protein lateral stalk subunit P0)
- RPL37A (ribosomal protein L37a)
- HMGA1 (high mobility group AT-hook 1)
- RPL12 (ribosomal protein L12)
- IFITM3 (interferon induced transmembrane protein 3)
- LOX (lysyl oxidase)
- BTG1 (BTG anti-proliferation factor 1)
- RPL19 (ribosomal protein L19)
- RPS21 (ribosomal protein S21)
- FTH1 (ferritin heavy chain 1)
- TANC2 (tetratricopeptide repeat, ankyrin repeat and coiled-coil containing 2)
- DEK (DEK proto-oncogene)
- WSB1 (WD repeat and SOCS box containing 1)
- S100A9 (S100 calcium binding protein A9)
- RPL7A (ribosomal protein L7a)
- RPL9 (ribosomal protein L9)
- RPL36 (ribosomal protein L36)
- PABPC1 (poly(A) binding protein cytoplasmic 1)
- RPL5 (ribosomal protein L5)
- RPS3 (ribosomal protein S3)
- RPL31 (ribosomal protein L31)
- CALR (calreticulin)
- EEF2 (eukaryotic translation elongation factor 2)
- RPS25 (ribosomal protein S25)
- RPS14 (ribosomal protein S14)
- TXNIP (thioredoxin interacting protein)
- ENO2 (enolase 2)
- RPL11 (ribosomal protein L11)
- COL1A1 (collagen type I alpha 1 chain)
- RPS27A (ribosomal protein S27a)
- RPL26 (ribosomal protein L26)
- RPL8 (ribosomal protein L8)
- RPL28 (ribosomal protein L28)
- RACK1 (receptor for activated C kinase 1)
- COL1A2 (collagen type I alpha 2 chain)
- RPL27A (ribosomal protein L27a)
- HSP90AB1 (heat shock protein 90 alpha family class B member 1)
- RPL37 (ribosomal protein L37)
- RPS10 (ribosomal protein S10)
- POTEF (POTE ankyrin domain family member F)
- DLG1 (discs large MAGUK scaffold protein 1)
- CADM1 (cell adhesion molecule 1)
- NUCKS1 (nuclear casein kinase and cyclin dependent kinase substrate 1)
- RPS16 (ribosomal protein S16)
- CD44 (CD44 molecule (IN blood group))
- ERO1A (endoplasmic reticulum oxidoreductase 1 alpha)
- ADM (adrenomedullin)
- RPL34 (ribosomal protein L34)
- RPL38 (ribosomal protein L38)
- CXCL8 (C-X-C motif chemokine ligand 8)
- KPNB1 (karyopherin subunit beta 1)
- LMAN1 (lectin, mannose binding 1)
- TGFBI (transforming growth factor beta induced)
- PFN1 (profilin 1)

Set: Larotrectinib sulfate_SNU-423
Larotrectinib sulfate perturbation in SNU-423 cell line (Tahoe Therapeutics)
